# BC-06-IL96_1uM

Organism: Homo sapiens
Source: Harmonizome dataset NIBR DRUG-seq U2OS MoA Box Gene Expression Profiles
Set type: drug perturbation
Association: gene-drug perturbation associations by differential expression of gene following drug perturbation
Measurement: gene expression by RNA-seq

Dose=1uM (Novartis)

Increased expression (2):
- MYL6 (myosin light chain 6)
- RBP1 (retinol binding protein 1)
